# Carbon Tetrachloride-400 mg/kg in Corn Oil-Rat-Bone marrow-3d

Organism: Rattus norvegicus
Source: Enrichr library DrugMatrix
Set type: genes differentially expressed in rat or human cells and tissues after a compound
Resource: https://ntp.niehs.nih.gov/drugmatrix/

Up-regulated or higher (301):
Lage3 Wbp2 Rcor1 Prps1 Popdc2 Hmgb1 Racgap1 Glul Rnf130 Flna Churc1 Zfp36l2 Hdgfl2 Akr1a1 Slu7 Jpt2 Prdx1 Erp29 Ndufb11 Trappc1 Uqcrc2 Sub1 Hmgb2 Smap2 Psma6
Rpl35a Fmnl3 Itgb2 Sf3b2 Amfr Glod5 Dennd4b Polr1h Lamtor2 Tbca Rpl39 Ccdc28a Txnip Cggbp1 Prpf39 Bst1 Tsc22d4 Arl8b Lsm5 Marchf6 Rpp14 C1qa Atp6v0b Rpl6 LOC685548
Ubl3 Cdc42ep3 Cox7a2l Tmem134 Cyrib Cdh1 Baz1b Runx1 Snrpel1 Hmox1 Mpnd Hmga2 Limd2 Mta2 Btf3 Rassf5 Ethe1 Ppm1a Rnasel Park7 Ttc1 Uqcrh Polr2g Rps6 Rpl21
Mgmt Ldhal1 Papss1 Nme2 Cert1 Hbs1l Dyrk2 Prpsap2 Gsr Cib1 Lsp1 Ap1s2 Hp Nme1 Rbm3 Atp6v1f Hmgn1 Msl2 Rbm17 Msl1 Mgat3 Ptpn6 Psme2 HIAT1 Cxxc5
Plbd1 Pgam1 Ybx3 Ube2r2 Btg2 Psmc1 Casp2 Bpgm Ccni Cd53 Cndp1 Jchain Gins1 Tpt1 Cdc42 Prpf38b Fip1l1 Myadm Anxa1 Snrnp40 Git2 Creld2 Slc40a1 Stap1 Tmcc2
Trim27 Itpa Clec4a3 Maf Clta Cdk1 Lyl1 Lcn2 Cstb Ikzf5 Tomm22 Fbl Utp3 Septin1 Cfl1 Rnps1 Eif3h Psmg1 Commd8 Stt3b Psme1 Macroh2a1 Vsir Sod1 Fem1b
Ndufa5 C1qbp Luc7l2 Rps20 Serbp1 Mier1 Rpl13a Ckap5 Ddx27 Anapc5 Arl5c Pik3cd Srrm2 Papola Hmgn3 Pcbp1 Ccl6 Vdac2 Txn1 Dusp7 Pan3 Hnrnpk Ppp2cb Sft2d1 Prr13
Ppp3r1 Mau2 Tmem50a Adora3 Farsb Clns1a Ccnt2 Bri3 Pts Cln6 Myo9b Qki C1qc Acd Acta2 Cd74 Mrpl43 Apoa1 Dnajc9 Rps11 C1qb Cnn2 Clk3 Ddx54 Rps8
Snw1 Mrps12 Thada Kansl2 Diaph1 Tagln2 Tmem263 Ssr2 Usp5 RT1-DMb Tyrobp Cdv3l1 Srsf11 Zc3h7a RGD1563521 Lgals3 Rpl29 Nap1l4 Dynll1 Ttn Fcf1 Fundc1 Fmnl1 Snrnp27 Rps10
Zfp36 Tardbp Uhrf2 Hnrnpm Hip1r Ptpa Cd2bp2 Rps5 Syk Cdr2 Nek9 Hspe1 Fbxo9 RGD1561181 Srgn Pkib Lypla2 Osbpl9 Stmn1 Rilpl2 Rhog Ssb Arhgdib Cd44 Gmfg
Ceacam1 Zfand6 Acyp1 Arf4 Atp5f1a Smc3 Icam2 Rps17 Pnrc1 Rnaset2 Lcp1 Calm3 Cnot10 Slc7a9 Rps3a Rere Hopx Gripap1 Trrap Hypk Psmd6 Ankrd13c Fam193b Carhsp1 Rfc1
Atf6b Lamtor4 Morc3 Sec11a Dnajc8 Calm2 Cr1l Psma1 Rpl32 Atp6v1a Arhgap11a Lrg1 Cdc45 Med1 Son Notch2 Cipc Gstp1 Rbm39 Cd37 Dnaja2 Grk2 Snrpb Gpsm3 Tgfbr1
Dennd5a

Down-regulated or lower (299):
Abcb10, Abi1, Abtb1, Acp5, Actl6a, Akt2, Alad, Alas2, Alox15, Alox5ap, Als2cl, Anapc2, Anp32e, Apoo, Arap1, Arf5, Arl4a, Asns, Atad2, Atosb, Atp1b3, Atp5mc1, Atp5mc3, Atp5mf, Babam2,
Bcas2, Bckdk, Bcl2l13, Bex3, Bola3, Brox, Bsdc1, Bsg, C17h6orf62-ps1, C18h18orf32, Ca2, Cavin2, Cbln2, Cd36, Cd48, Cd63, Cdc25b, Cdc50a, Cenpt, Chchd3, Chst10, Cmpk1, Cmpk2, Cnppd1, Col1a1,
Col6a1, Copa, Cox5a, Cox7b, Cpeb4, Creg1, Cs, Csrp1, Ctbp1, Ctla2a, Ctsd, Ctsz, Cul3, Cxcl12, Cycs, Dapk1, Dcn, Ddx6, Degs1, Dek, Derl1, Dhrs1, Dhrs11, Dnajc3, Dnmt1,
Dohh, Dot1l, Dstn, Dus1l, Dusp2, Eif2s1, Eif3a, Eif4a1, Eif5, Emb, Emc3, Exoc3l4, F5, Fam111a, Fam120a, Fam76a, Fbxw5, Fcna, Fcnb, Fermt3, Fgf9, Fgl2, Fhl1, Furin, Gadd45a,
Gatad1, Gclc, Gclm, Ghdc, Gja1, Gnai3, Gp5, Gpx3, Gtpbp2, Guk1, Gusb, Gypc, H1f0, H2ax, H2az2, Hadhb, Hal, Hck, Hemgn, Hipk1, Hk1, Hmbs, Hnrnpa1, Hnrnpf, Hrg,
Ibsp, Ifit1, Ifrd2, Igfbp5, Il2rg, Ilk, Inhbe, Isca1, Katnbl1, Kcna2, Kel, Khk, Kifc1, Pnp, Lars1, Lbr, Lgals3bp, Lgalsl, Lig1, LOC366772, Lrba, Lyz2, Map3k12, Med23, Memo1,
Mgst1, Minpp1, Mki67, Mknk1, Mkrn1, Mob1a, Mpp1, Mrfap1, Mrps5, Myh9, Mylk2, Nbn, Ncaph2, Ndufb8, Nedd4, Nedd4l, Nlgn2, Nmnat3, Nop53, Npm1, Npy, Nudt21, Nxt1, Orm1, Ostf1,
P2rx1, P4hb, Pabir1, Pacc1, Pck2, Pcna, Pcolce, Pdlim1, Pecr, Pgap6, Phb2, Phospho1, Picalm, Pklr, Pla1a, Plac8, Plcl2, Pld2, Plrg1, Pole, Pole4, Ppif, Ppm1b, Ppp1cb, Ppp1cc,
Ppp4r3a, Prc1, Prdx2, Prelid1, Prf1, Prg2, Prph, Psmb7, Psmc4, Psmd5, Psme4, Ptpn11, Pttg1ip, Rab11b, Rab27a, Rab6a, Rack1, Rai14, Raly, Rasa3, Rb1, Rbbp7, Rbm8a, Rbpms2, Resf1,
Rexo2, Rhoc, Rnf10, Rnpep, Rpl10, Rpl10a, Rpl12, Rpl23, Rps15, Rps19, Rpsa, Rrp7a, Rsad2, S100a4, S100a9, Sars1, Sdcbp, Sdhb, Sec22b, Selenof, Selenop, Sephs1, Septin2, Septin5, Serf2,
Serp1, Serpina3m, Serping1, Sert1, Sfpq, Slc16a1, Slc25a3, Slc4a1, Slc6a18, Slpi, Smco4, Sparc, Spon2, Srd5a3, Srsf5, Steap3, Stip1, Stmp1, Strip1, Taldo1, Tfdp1, Tfrc, Tk1, Tln1, Tmed2,
Tmem14c, Tmem223, Tmpo, Tollip, Tpm4, Trak2, Trir, Tspan8, Tuba1b, Tubb4b, Tubb5, Ube2l6, Ucp2, Unc119, Urod, Uso1, Usp38, Usp7, Vps51, Vwf, Xpo7, Zbtb7a, Zfp260, Zfx
